CPC005 HA1E 24H-pepstatin a-10.0
Homo sapiens, Enrichr library LINCS L1000 Chem Pert

Set type: genes differentially expressed after treatment with a drug or compound
Resource: https://clue.io/

Up-regulated or higher (61):
- BRF2 (BRF2 general transcription factor IIIB subunit)
- NCKAP1 (NCK associated protein 1)
- PPP1CA (protein phosphatase 1 catalytic subunit alpha)
- DECR2 (2,4-dienoyl-CoA reductase 2)
- P4HTM (prolyl 4-hydroxylase, transmembrane)
- CEP76 (centrosomal protein 76)
- CD320 (CD320 molecule)
- ATP6V0C (ATPase H+ transporting V0 subunit c)
- EID1 (EP300 interacting inhibitor of differentiation 1)
- ITSN1 (intersectin 1)
- ABCA1 (ATP binding cassette subfamily A member 1)
- KNG1 (kininogen 1)
- PRPF18 (pre-mRNA processing factor 18)
- MEAK7 (MTOR associated protein MEAK7)
- NRXN3 (neurexin 3)
- CCNC (cyclin C)
- TANK (TRAF family member associated NFKB activator)
- PPP1R26 (protein phosphatase 1 regulatory subunit 26)
- FLJ11292
- EPS15 (epidermal growth factor receptor pathway substrate 15)
- OPCML (opioid binding protein/cell adhesion molecule like)
- PGGT1B (protein geranylgeranyltransferase type I subunit beta)
- RAP1GDS1 (Rap1 GTPase-GDP dissociation stimulator 1)
- CEND1 (cell cycle exit and neuronal differentiation 1)
- AURKA (aurora kinase A)
- PIK3R3 (phosphoinositide-3-kinase regulatory subunit 3)
- CHD3 (chromodomain helicase DNA binding protein 3)
- PRPF4 (pre-mRNA splicing tri-snRNP complex factor PRPF4)
- KIF1B (kinesin family member 1B)
- ATG9A (autophagy related 9A)
- ABAT (4-aminobutyrate aminotransferase)
- ZNHIT6 (zinc finger HIT-type containing 6)
- ITCH (itchy E3 ubiquitin protein ligase)
- ACSF2 (acyl-CoA synthetase family member 2)
- PAX4 (paired box 4)
- CAPZB (capping actin protein of muscle Z-line subunit beta)
- ATP2B2 (ATPase plasma membrane Ca2+ transporting 2)
- IFNAR1 (interferon alpha and beta receptor subunit 1)
- HGD (homogentisate 1,2-dioxygenase)
- NMT1 (N-myristoyltransferase 1)
- ATP5F1E (ATP synthase F1 subunit epsilon)
- GPATCH8 (G-patch domain containing 8)
- CDKN1C (cyclin dependent kinase inhibitor 1C)
- HADHA (hydroxyacyl-CoA dehydrogenase trifunctional multienzyme complex subunit alpha)
- HSP90B1 (heat shock protein 90 beta family member 1)
- HHLA1 (HHLA1 neighbor of OC90)
- DSP (desmoplakin)
- ABCC3 (ATP binding cassette subfamily C member 3)
- TAFAZZIN (tafazzin, phospholipid-lysophospholipid transacylase)
- BAZ2A (bromodomain adjacent to zinc finger domain 2A)
- TADA3 (transcriptional adaptor 3)
- PLCE1 (phospholipase C epsilon 1)
- FERMT2 (FERM domain containing kindlin 2)
- ELK4 (ETS transcription factor ELK4)
- ULK2 (unc-51 like autophagy activating kinase 2)
- IL6ST (interleukin 6 cytokine family signal transducer)
- ARHGAP28 (Rho GTPase activating protein 28)
- TBC1D1 (TBC1 domain family member 1)
- CAPZA2 (capping actin protein of muscle Z-line subunit alpha 2)
- OGT (O-linked N-acetylglucosamine (GlcNAc) transferase)
- KCND3 (potassium voltage-gated channel subfamily D member 3)

Down-regulated or lower (100):
CLDN14, XK, MEIS3P1, AP3S2, RTN2, CUL5, ATAD2, B9D2, CDC14A, ZNF83, CDK2, MTMR7, TBC1D13, DHRS2, KRTAP2-4, PIGF, C10orf95, ATP2A3, EIF3H, CCDC91, ATP6V0E1, CACNB1, HTR3A, GULP1, NALF2,
RIGI, DKFZP434A062, IER3IP1, ASMTL-AS1, PRKCI, GP2, IL17RC, HPCAL4, PSMB10, CAST, TALDO1, DGCR5, CD7, APOE, KAT7, POU5F1P4, AGR2, TANC2, NCR1, FLOT1, C1orf21, HLF, GUCY1B1, CFLAR, DNAJC6,
NFE2L2, HOXA6, ZNF862, KLK3, LYRM1, CSN1S1, CDK13, DICER1, DDX18, PTGDR, CXCR3, KDR, NUBP2, PTPRC, KHDRBS3, S100A13, CSNK2A1, DYRK1B, BCAT2, PCLAF, CHEK2, ITPR1, SLC37A4, AKR1C1, GLP2R,
PYGL, ASS1, HS3ST1, SBSPON, ZZEF1, DMP1, PRKCD, NCR3, PPP2R5D, IDH2, ASAP3, BEX4, BMP15, CDK19, ZNF821, CYP2R1, ARHGAP11A, CGREF1, PRY, MAP2K2, BABAM2, ARHGEF18, GGCX, CYSLTR2, IL22RA1
